Organism: Mus musculus (genes given as human orthologs)
Source: ChEA3 benchmark signatures
Content: genes that go down after a single transcription factor is knocked out, knocked down or overexpressed (GEO study)

Genes (248):
PIEZO1 FDX1 XIST RPL15 PIP4P2 SRSF9 APPL2 NIPSNAP3B TAB3 UFC1 FSTL1 CTNNBL1 DDX5 LYAR SRSF7 DMAC1 PABPN1 TPM4 GMNN PKDCC PGK1 GID8 ZWILCH COL1A2 GJC1
GGH CLDN5 RAB9A HSPE1 ACAT1 RPL31 SNORD47 VDAC1 HAUS3 EMX2 SNRPE SLC37A4 CUL1 PCNA HINT1 DNAJC10 PSMB5 EMC2 CLK1 DHX40 NAXD SNX17 BASP1 DTYMK ATAD3A
CHCHD2 RPS19 SRSF5 MTM1 SRSF3 STUB1 HNRNPA3 DROSHA CYB5A LRATD2 UQCRB MIR17HG COL3A1 SGPP2 RPL6 CADPS2 SNHG6 KLHDC2 SNORD104 HTRA2 HNRNPK GPC3 SPTSSA NME2 PIGF
PPM1B NXT1 POSTN RPL19 HMGB1 ANO1 EIF2S1 HNRNPH1 GLOD4 RPS7 SNHG1 CDCA7L IRX3 BEX1 NUP107 RPL11 MEST RPL27 AP1S2 DKC1 TIPIN PFDN4 PPID NEK9 MYH10
TRIL SERBP1 MRPL11 MAT2A GCSH ATP5MC3 DKK1 PSMD14 ATP10D SELENOP AHSA2P SLC40A1 HSPH1 HMGN1 LZTR1 DSTN RPRM RRM2 DCTD EFEMP1 YTHDC1 SNHG5 SUMO1 SLC25A36 TIMM10
PREB BTBD1 CTHRC1 UQCRC2 SSR3 LARS1 STX7 PUS7 DHX15 RPS25 ATP6V1G1 UBA2 HSP90B1 APLNR CCND1 ARMC10 RPL17 PPP4C CYCS RAN IFRD1 FRMD4A HGH1 RPL10A IVNS1ABP
MOXD1 FNBP1L ATP5F1C LAMA1 TIMM23 CNBP PSMB4 ARGLU1 EIF5 PCBD1 PSAT1 PPTC7 RPL14 THAP12 TMSB4X RPL28 CPNE1 ATP6V1F ADNP RPLP1 LGALS1 SSRP1 HDAC2 CTPS1 PRNP
DDX39A TSR1 CLU HNRNPDL EGR1 GNL3 GNG10 DONSON INTS6L ACTR3 WDR11 CCT7 RAB11A PRPF19 PSMA7 SH3GL3 MPPE1 TMEM87A RPS2 MAD2L1 S100A16 RRS1 PSMA5 RPL34 CCNL1
HMGB3 DNAJB11 SLBP ZFAND6 FKBP3 CHTOP ECI2 CBFB GPS1 MANF MORF4L1 SNHG8 EIF4A2 CMPK1 DNAJC9 BRIX1 GOLGA7 VDAC3 SHISA3 TMEM234 SIVA1 WDR3 INTS11 LRRC8D H3-3B
RUVBL1 NAA20 CERS5 EZH2 DUT CCT6A NIFK DLL1 LHX1 UBXN1 RPS13 JAG1 TCP1 CALB1 FAM111A NOP56 RBBP7 SMIM15 EMG1 MRPL39 ANP32B ZRANB2 YEATS4

Experiment: LHX1 KO MOUSE GSE7257 CREEDSID GENE 325 DOWN
